Organism: Homo sapiens
Source: Enrichr library L1000 Kinase and GPCR Perturbations
Set type: genes differentially expressed after knockdown, knockout, mutation or overexpression of the named gene
Resource: https://clue.io/

Up-regulated or higher (300):
SUPT20H, TACR1, B3GALT1, TANK, S100B, RPS14P3, ZNF134, LILRB5, DRICH1, PRSS53, SAP30L, POLRMT, RPS19, S1PR4, PHF21A, XCR1, RPL23A, CHRNA9, HEATR1, TGIF2, HSPA9, ANK2, RNASEH2A, THOC2, RASAL2,
ME2, APC, MYL10, EFR3B, NTM, TBCD, E2F3, CCT3, IFNA6, CRX, MRPS22, YY2, RPL30, PUS3, PDIA5, POLR2F, SLC26A1, RGR, LILRB4, LHX5, LARP7, H1-6, PIWIL2, EVI5, VPS13A,
PDCD1, CTH, VPS37C, RPS18, PAQR3, TYW1, ZNF304, FGF21, HK1, RAC1, RPL7, CCNO, ZBED4, SLC4A4, ERCC1, ZNF780B, HOXB8, EXOSC5, TRIL, RUFY3, ST8SIA3, PPP1R37, MDM2, H2AC18, H2AC4,
MEOX1, C11orf24, CDH15, EIF3A, CEP15, TRMT13, GNL3L, TRIM32, CDK5R1, FBXL18, GPR32, ERN1, ADGRE1, PGAM1, CCZ1, GAPDH, RUNX2, CRACDL, MORF4L2, TRIM62, PSMG2, ABCF2, CFI, MYH6, AOAH,
YES1, IDE, CST8, CDKL1, THRB, POPDC2, BOP1, FRAT2, PDCD6, TREH, TPT1, H2AC16, MPP3, RPS10, RPL41, PSMB7, CDK20, SNRK, ASMT, ADPRH, TLR1, PHTF2, PDS5B, GEMIN7, SLC1A5,
DLGAP4, FYB1, GOLIM4, ABHD11, HLA-DRB4, LOC92249, KIAA1661, TLR8, AQP6, HCRTR1, MTO1, AFF3, ELMO3, BPY2, ETV1, LOC100131510, GABRA2, RASA3, TEAD3, SAP30L-AS1, C2CD3, PTGER2, PRKCE, NDOR1, ZIC1,
NADK, HGC6.3, LEPROT, TBC1D1, TFDP1, CDC34, CUL9, LOXL2, TMEM45A, RALBP1, ZNRD2, POLD2, STX11, COX5B, PECR, RIMS2, PRKG2, TLE1, CDA, RGS6, LOC282997, TRH, TWNK, MPV17, NNAT,
ZNF135, SMARCC1, TRIM27, NKX2-5, HIPK2, RPL7A, ZFP37, LAPTM4A, GADD45G, MFN1, KLHL20, ZNF177, KCNV2, RFX1, MTNR1A, MEX3D, VCX2, TBX1, ZNF787, TTLL5, PART1, EFNA2, ANGPTL8, NUP42, LTB4R2,
ACSS3, ZNF385D, TARBP1, FKBP5, DEPDC5, HS6ST1, KIAA0513, MRM3, ZNF84, DHX34, MAP3K20, PDIA6, FARP2, PSMB1, NRDC, TRAPPC12, HP, BFSP2, TRIM33, P2RY13, PTPN14, PCDHA5, ZNF586, PRKAA1, LAMTOR2,
UQCRQ, ATP8B3, HUS1, NENF, CCN6, ATG5, PDCD1LG2, CLTCL1, BAIAP3, MCL1, PTGER3, SIAH1, ATP4B, PDHA1, TMEM51, CEP76, YKT6, DHODH, MPP1, C6orf15, BMAL1, PADI1, TULP4, PRKAG2, ARL15,
ARMH3, FKBP2, LAS1L, CIDEA, SEL1L, SLC6A7, RPS20, C6orf47, ARFIP1, MRPL18, VAV2, RBP4, COX7A2, ZXDB, CDHR2, EEF1A1, ESPN, CFAP70, NDUFA2, BIN3-IT1, AVPR2, EP300, IRGC, IFNAR2, UGGT2,
SNRNP200, KCNC2, RNF186, BST1, CEP192, SND1, GARS1, UBE4B, MYH15, CEP83, XPO4, KCND2, CEP131, PHGDH, LOC100131532, LRP12, KCNQ4, ADRA1D, PPP1R10, ZBTB14, ZNF614, YEATS4, STEAP1B, GOSR2, EEF1G

Down-regulated or lower (300):
ACRV1, ADAM17, ADAM18, ADCY1, ADCY10, AFDN, AGPAT3, AHSP, AKAP3, ANGEL2, ANK1, APH1A, ARHGAP10, ASB1, ATG7, ATP8B2, BARX2, BAZ2A, BBLN, BCL3, BICDL1, BORCS8, BTF3, CACFD1, CACNG5,
CALML3, CAPN10, CBX8, CCDC28A, CCDC28B, CCT8, CD55, CDC25C, CDON, CEP104, CFAP410, CHAT, CHPF2, CHRDL1, CHRNA6, CHRNB3, CLDN11, CNNM1, CNOT1, CNTN6, COQ3, CORT, CPLX2, CPN1, CRCP,
CREB3, CSN1S1, CSTF2T, CT62, CYB5R3, CYLC2, DAZL, DGCR5, DGKE, DIO3, DISC1, DIXDC1, DKFZP434A062, DNAI4, DNAJC8, DNPEP, DRC3, DRG2, DUS2, EDEM1, EDN1, EEF2KMT, EFCAB6, EFCC1, EHD2,
ELOVL2, ENTREP2, EPHA7, EPYC, ERAP1, FAM110D, FAM149A, FAM186A, FAM224A, FBXO7, FLJ11710, FLOT1, FN3K, FOXE3, FRK, FSHR, FTH1P5, GFRA2, GGA2, GJB5, GLYAT, GP6, GPR107, GPR39, GPR85,
GRK2, GTF3C4, GTSE1, HCFC1R1, HCRT, HMGXB3, HOXC11, HOXD9, HYI, IGHG1, IL10, INO80B, IQCH, ITGB1BP1, JPH2, JPT2, KAT5, KAT8, KCMF1, KCNF1, KCNH2, KCNK13, KCTD9, KDM4D, KIAA1549L,
KIR2DL1, KLF15, KLHL28, KLRA1P, KPNA6, KRT19P2, KRT24, KRT75, KRTAP1-3, KRTAP5-9, LDHAL6B, LINC00474, LINC00837, LOC100127886, LOC100287483, LRRC75B, LYZL6, M6PR, MAP4K3, MAP6D1, MAPK7, MARCHF6, MID1, MLANA, MMP27,
MMS19, MOS, MRPS11, MRPS18C, MTX2, N4BP2L1, NAGLU, NCAPD3, NDUFAF5, NEU2, NFATC2IP, NGDN, NHERF2, NIN, NKAIN1, NKAPD1, NME3, NME6, NPEPL1, NRTN, NSUN7, NTHL1, NTRK3, OBSCN, OPRL1,
OPRM1, OR7E19P, ORAI3, OSGIN2, P3H2, PAM, PANK3, PARD6B, PAWR, PAX9, PCNP, PDE6A, PEG10, PFDN1, PIK3CB, PIK3R5, PKD2L2, PKP3, PLA2R1, PLD2, PLEKHB2, PLEKHM2, PLPPR2, POMGNT1, POU3F3,
PPARA, PRKACG, PRMT8, PRSS1, PTPN6, PTPRA, PYGO1, PYHIN1, RAB3GAP2, RABL6, RALGPS1, RARB, RASSF7, RASSF9, RCE1, RECQL5, RGS5, RHOQ, RHOT2, RNF2, RNF32, RNF40, RPL3, RPS29, RTN4,
RUNX1, S100G, SATB1, SCCPDH, SDHAP1, SEC14L4, SEC24B, SEMA3D, SERPINB4, SETMAR, SH3YL1, SIN3B, SLC22A7, SLC26A6, SLC30A5, SLC4A2, SLC5A2, SLC7A2, SLC9A2, SNX15, SOCS5, SOX30, SPATA31C2, SPICE1, SREK1IP1,
SRY, ST7L, STAG3L4, STMN3, SUOX, TAOK2, TARS2, TAS2R7, TBC1D22A, TCL6, TCP11, TERF2IP, TGFB1, TGFBI, THAP12, THRA, TIMM8A, TINF2, TK1, TLE5, TMCC2, TMED10, TNFRSF10D, TNFRSF12A, TOLLIP,
TOP3A, TP53BP2, TPMT, TRAP1, TRAPPC13, TRGV5, TRMT44, TRPC7, TSBP1, UBE2NL, ULBP1, UPB1, VASH1, WDR33, WDTC1, WNT10B, XPNPEP3, YIPF4, ZBTB7C, ZNF16, ZNF185, ZNF24, ZNF384, ZNF507, ZSCAN16

Set: GPR156 knockdown 96h HA1E
